NCK2
Homo sapiens, CM4AI KOLF21J CRISPRi Gene Perturbation Atlas, Harmonizome

Up-regulated genes (273):
RSAD2, CALHM5, CACNG1, APOC4, MRPL27, MYO7A, OVOL3, FGF4, RBIS, CERKL, EXOC2, OR52N1, APLN, SERF2, CD79A, ZNF492, RLN1, SPATA16, CRH, SPATA33, PCDHA8, RUFY4, TLE5, TMEM253, ZNF398,
IBSP, FAF2, PRR15L, BTNL2, SLX1B, DPPA3, MAGEC3, HAO2, C10orf105, DLK2, ST7L, ADCY4, SFRP1, BEAN1, GPR22, ATF6B, RRP36, HHEX, CRIPT, ADH1A, CTXND1, GOLGB1, OPTC, DNAJC22, CCDC78,
CLDN22, WNT8A, ZACN, GSTA1, ACSL5, ASCL2, ZBED6, DYDC1, MAPK11, TMEM191C, SERPINA10, DUXB, TSSK4, KCTD4, LRRK2, VSX2, GPX6, PODNL1, KCNG3, IL1R2, FAM209B, FAM25C, CCNO, TMBIM6, MLIP,
SLC6A13, SLC22A16, FAM81B, MMP13, LRRC55, ANKRD62, CTNNAL1, PIK3IP1, BIK, NUPR1, CNR2, NGFR, LINC02798, REV1, P2RX2, NMUR2, MYOT, CLEC4C, FAM25A, FLII, OTX1, WNT8B, TSPAN19, REN, EIF3CL,
CD34, WFS1, HSPB2, ALYREF, GABRR3, BCL3, ZNF780B, MRNIP, EDN1, HEY1, SERTM2, TCN1, SMPD1, MCCD1, RGR, SENP6, FPR1, CX3CL1, MAS1, KIAA0825, EBF2, SCN11A, CYP11A1, AMIGO3, OR14A2,
ROM1, GRAPL, ZPLD1, OOSP1, FRMD7, NEUROG3, DHFR, LMO1, CASQ1, KCNK3, CD52, ZNF266, VNN1, ERFE, C4BPA, MUC13, EFCAB14, KCNE1, LPO, PLEKHA7, CLEC2B, PLET1, TWIST1, PLEKHG7, FGFBP1,
PADI1, THPO, CNTN5, SLC28A2, GIPC2, ITPK1, HBM, PTGS1, ASIC3, TMEM219, HPF1, ISL2, HTR6, SMCO1, PROC, DHRS7C, MAB21L3, TRADD, MTMR11, RGS20, CABCOCO1, MEGF8, GJA3, ABCA9, MC1R,
CYP4B1, SPMIP9, SMIM45, TMEM176B, MCHR2, ADO, NMT1, ZC3H12B, RPS27A, CUTA, GNLY, C2CD4D, SERPINA11, CIB3, GBP6, ARHGAP40, PLCH2, RIMBP2, CHIT1, SLC10A5, SERPINC1, FNDC10, SEC22A, GK3, TG,
LSM7, KLK14, TMPRSS5, MISP, TREML1, ASL, TMX3, HIPK4, BFSP1, PCDHB6, CLCNKA, SSR2, EFCAB10, ZNHIT3, HS3ST6, CYP2C19, HSD17B10, GPRC5A, OVOL1, TMEM86A, VMP1, SLC22A7, TLN2, TLCD2, C22orf31,
PCDHGA4, PRAF2, GDF9, MLN, NPM1, TIGIT, TIAM2, DAZL, CHST3, LRRC74A, MYZAP, HPCAL4, CNGB1, LAMB4, SSTR3, SLC5A7, VCAM1, NANOGNB, OSTF1, STPG3, KIF2A, RD3, SCNN1G, NPAS4, LRRC72,
IFIT2, SLC25A3, WDR81, PTH2, TAS1R1, PLAAT2, DPM2, TEKTL1, KL, ARSF, ODAPH, PCDHB10, CHSY3, LYL1, LPAR5, TNFSF18, NENF, TEX12, FRK, PRSS53, DNAI7, PLB1, GGN
